Oncogenic Myc Dependency Spliceosome GSE66182 2
Homo sapiens, Enrichr library RNAseq Automatic GEO Signatures Human

Study: GSE66182
Set type: genes differentially expressed between conditions of a GEO RNA-seq study

Up-regulated or higher (250):
ABCA1, ABL2, AC156455.2, ACSF3, ADAM19, ADAM20, AEN, AMOTL2, ANKEF1, ANKLE2, ANKRD30BL, ANKZF1, AOX1, AP005901.1, AP1G2, AP5Z1, ARFRP1, ARHGEF28, ARMC5, ATP8B1, B4GALNT2, BCAR3, BCL2L1, BEST1, BIRC3,
BP-21264C1.1, BRPF1, BTBD19, C17orf107, C2CD2L, C3, C5orf22, CA12, CA9, CACNA1D, CAPRIN2, CCT6A2P, CCT6A3P, CDCP1, CDH11, CDH13, CDR1, CEACAM1, CEP170, CES3, CFAP410, CHPF, CLCN6, CLDN1, CLK3,
CLUHP3, CMYA5, CPM, CREBZF, CRLF1, CSF1, CSF2, CSF3, CXCL1, CXCL3, CXCL8, CYBA, CYGB, CYP24A1, DCAF4L1, DEPP1, DHFRP1, DNAJC5, DPPA4, DSCAM, DUXAP8, E4F1, EFNB1, EHD1, ESM1,
F3, FAM167A, FAM169BP, FAM20C, FAT1, FBLIM1, FBN1, FBXL6, FBXO32, FGF2, FLI1, FLNB, FNDC3B, FOSL1, FTL, FYB1, GALNT6, GDF15, GNL3LP1, GOLGA8A, GOLGA8B, GPR176, GREB1, GYS1, HDAC9,
HEATR9, HERC2P9, HHIP, IL1B, IL7R, IRAK2, IRF1, ITGA2, ITGB6, JAG1, KHDC4, KLHL18, KLHL21, KRT6B, LAMB3, LAMC2, LCP1, LGALS3BP, LILRB3, LINC00680, LPIN3, LRP8, LSMEM1, MAFG, MAN2C1,
MARCHF4, MARVELD1, MDM2, METTL22, MIGA2, MMP14, MOK, MPP3, MRGPRX3, MRNIP, MVD, MYLK, NCEH1, NEDD4L, NEK3, NFKB2, NFKBIZ, NOL6, NPAS2, NRP1, NTM, NUTM2E, OSR1, OSTM1, OVCH2,
OVGP1, PARP10, PCDH1, PCSK5, PCSK7, PI4K2A, PILRB, PLAU, PLK2, PPP1R10, PPP1R15A, PPP1R18, PPP1R3B, PRKAB1, PTPRJ, PTPRM, PTX3, PVR, QSOX1, RAB26, RBM14-RBM4, REPS2, RFTN2, RIGI, RND3,
RNF19B, RP11-611O2.3, RP11-686D22.7, RTEL1, SAA1, SAA2, SDE2, SERPINE2, SESN2, SFSWAP, SGPP2, SHISA9, SLC20A2, SLC2A6, SLC30A1, SLC35G6, SLC38A7, SLC43A2, SLC46A3, SLC66A1, SLIT2, SMG5, SMURF1, SNX32, SOD2,
SPINK9, SQSTM1, SRSF8, STC1, STC2, STX1A, SYNGR2, SYT14, TAGLN, TARBP2, TCERG1, TFRC, TLR2, TLR4, TMEM132A, TNFAIP3, TNFRSF10A, TNFRSF10B, TNFRSF10D, TNFRSF14, TNIP1, TNNI2, TP53INP1, TRAF4, TRIM11,
TRIM16, TRIM16L, TRIM22, TSLIG3C, TTLL3, TUFT1, TXNRD1, UBE2D4, VNN1, WASH6P, WASHC2C, XX-FW81066F1.2, ZBTB38, ZC3H12A, ZNF276, ZNF317, ZNF350, ZNF408, ZNF426, ZNF480, ZNF493, ZNF629, ZNF778, ZNFX1, ZSCAN16

Down-regulated or lower (250):
AARS1 ABHD10 ABI2 AC005255.3 AC009022.1 ACTR2 ADD3 AIDA AIF1L ALDH1L2 ALDH7A1 ANKMY2 ANP32B ANP32E ARF6 ARID4A ARRB1 ASNS ATIC ATP2C1 AURKB BBS10 BCKDHB BIN1 BRCA1
BUD31 C2CD5 C5 CALM2P2 CALM3 CAMK1 CAPZB CBR4 CD9 CDC7 CDCA7 CDS1 CENPA CENPE CFL2 CHCHD10 CHN1 CHRNA5 CIDEB CKAP2 CKMT1A CKS1BP3 CNTRL CPVL CRABP2
CTSV CXXC5 DARS2 DDX27 DECR1 DEPDC1B DHFR DHTKD1 DIS3L DSC2 DUS4L ECM2 EEF1A1P12 EEF1A1P16 EGR1 EGR3 EHHADH EIF3C FAM133DP FAM161A FBL FBXO5 FKBP1A FKBP3 FKBP5
FNBP1L GJB2 GLS2 GLUL GMCL1 GNAS GPM6B GPSM2 H1-1 H1-3 H2AC16 H2AC19 H2AC21 H2BC11 H2BC12 H2BC14 H2BC18 H2BC21 H2BC5 H2BC7 H2BC8 H2BC9 H3C1 H3C11 H4C1
HACD2 HNRNPA0 HNRNPA2B1 HNRNPA3 HOMER1 HOMER2 HPRT1 HS2ST1 HSP90AA1 HSPA1L HSPA5 HTATIP2 HTRA1 IL1R1 IPO11 JPH1 KHDRBS1 KIF15 KIF16B KIF20A KIFC1 KLF10 KLHL13 KRT14 KRT16
KRT5 LBR LFNG LMO4 LRRCC1 MAP2K6 MCM4 MCM6 MCM7 MMUT MPP7 MSH6 MT-ND6 MTCP1 MTHFD1 MTND1P23 MTRES1 MYBL2 NASP NCAPG2 NDUFA5 NDUFC1 NEMP2 NGFR NSUN6
OMA1 OTUD1 PAF1 PAIP2 PAQR5 PARP1 PCBP1 PCDH18 PCK2 PCNP PDCD4 PEG10 PFN2 PGRMC2 PHF13 PHF6 PHGDH PIM1 PMS1 POLA1 PPP1R14C PPP1R7 PPP2R5A PPT1 PRIM1
PRKAG2 PRPS2 PRXL2C PSIP1 PSMC5 PTGER2 QARS RAB7B RAP1A RAPGEF5 RARG RASSF9 RDX RIMBP3C RP11-20O24.4 RP11-641D5.1 RP13-977J11.5 RPL23AP2 RPL39P3 RPS2P5 RRM2 RTEL1-TNFRSF6B RUMY2 SART1 SASS6
SEC14L2 SEC63 SEL1L3 SEPHS2 SEPTIN10 SERPINE1 SLC39A10 SLC44A1 SLF1 SLX4IP SMARCA1 SNAI2 SNX3 SOWAHC SPTSSA SSBP2 ST6GALNAC2 STMN1 STON1 SUZ12 SYTL2 TAF9B TARDBP TBC1D15 TECR
THAP2 THNSL1 TIMP1 TMLHE TMT1B TMX4 TNNT1 TP63 TRAM1 TRAP1 TSEN15 TSLIG3B UCHL5 UHRF1 USP1 VPS26A VSNL1 WDHD1 WDR41 WDR74 WDR76 YWHAQ ZHX1 ZRANB2 ZRANB3
